MGS1408 Murine muscle 6h post treatment TLR4 agonist GLA v control PBS treated GSE43373
Mus musculus, Enrichr library SysMyo Muscle Gene Sets

Study: GSE43373
Set type: genes differentially expressed in disease samples or models against controls
Resource: http://sys-myo.rhcloud.com/

Down-regulated or lower (16):
4921518K17Rik, Ahnak2, Chek2, Fgd1, Fgd5, Hdlbp, Kcng2, Lcor, Mrgprf, Pold4, Rem1, Scn2b, Slc45a1, St3gal2, Trim13, Trpm4
